Omeprazole_MIA PaCa-2
Homo sapiens, Harmonizome dataset Tahoe Therapeutics Tahoe 100M Perturbation Atlas

Omeprazole perturbation in MIA PaCa-2 cell line (Tahoe Therapeutics)

Set type: drug perturbation
Association: gene-drug perturbation associations by differential expression of gene following drug perturbation
Measurement: gene expression by RNA-seq

Increased expression (100):
- DST (dystonin)
- HSP90AB1 (heat shock protein 90 alpha family class B member 1)
- GPRC5A (G protein-coupled receptor class C group 5 member A)
- ERRFI1 (ERBB receptor feedback inhibitor 1)
- FMNL2 (formin like 2)
- GBE1 (1,4-alpha-glucan branching enzyme 1)
- HSP90B1 (heat shock protein 90 beta family member 1)
- STAT1 (signal transducer and activator of transcription 1)
- POTEF (POTE ankyrin domain family member F)
- EIF2AK2 (eukaryotic translation initiation factor 2 alpha kinase 2)
- PSD3 (pleckstrin and Sec7 domain containing 3)
- IGF2BP3 (insulin like growth factor 2 mRNA binding protein 3)
- DYNC1H1 (dynein cytoplasmic 1 heavy chain 1)
- EZR (ezrin)
- SPAG9 (sperm associated antigen 9)
- ENO1 (enolase 1)
- DOCK11 (dedicator of cytokinesis 11)
- DPYD (dihydropyrimidine dehydrogenase)
- MYOF (myoferlin)
- PCBP2 (poly(rC) binding protein 2)
- YEATS2 (YEATS domain containing 2)
- TSC22D1 (TSC22 domain family member 1)
- ESYT2 (extended synaptotagmin 2)
- HSP90AA1 (heat shock protein 90 alpha family class A member 1)
- CANX (calnexin)
- MACF1 (microtubule actin crosslinking factor 1)
- XPO1 (exportin 1)
- FNIP1 (folliculin interacting protein 1)
- HIVEP3 (HIVEP zinc finger 3)
- ZNF292 (zinc finger protein 292)
- PIAS2 (protein inhibitor of activated STAT 2)
- HNRNPA2B1 (heterogeneous nuclear ribonucleoprotein A2/B1)
- ITGB1 (integrin subunit beta 1)
- PKM (pyruvate kinase M1/2)
- AGAP1 (ArfGAP with GTPase domain, ankyrin repeat and PH domain 1)
- P4HB (prolyl 4-hydroxylase subunit beta)
- APP (amyloid beta precursor protein)
- P4HA1 (prolyl 4-hydroxylase subunit alpha 1)
- PRELID2 (PRELI domain containing 2)
- IMMP2L (inner mitochondrial membrane peptidase subunit 2)
- YWHAG (tyrosine 3-monooxygenase/tryptophan 5-monooxygenase activation protein gamma)
- ADGRG6 (adhesion G protein-coupled receptor G6)
- SMG1 (SMG1 nonsense mediated mRNA decay associated PI3K related kinase)
- CAPRIN2 (caprin family member 2)
- PRKDC (protein kinase, DNA-activated, catalytic subunit)
- MYH9 (myosin heavy chain 9)
- EXOC4 (exocyst complex component 4)
- KCNMA1 (potassium calcium-activated channel subfamily M alpha 1)
- IL1RAPL1 (interleukin 1 receptor accessory protein like 1)
- APLP2 (amyloid beta precursor like protein 2)
- ADAM10 (ADAM metallopeptidase domain 10)
- RAD51B (RAD51 paralog B)
- KMT2C (lysine methyltransferase 2C)
- HNRNPU (heterogeneous nuclear ribonucleoprotein U)
- ARRDC3 (arrestin domain containing 3)
- CENPF (centromere protein F)
- MLLT10 (MLLT10 histone lysine methyltransferase DOT1L cofactor)
- PLK2 (polo like kinase 2)
- KDM2A (lysine demethylase 2A)
- BNIP3L (BCL2 interacting protein 3 like)
- PABPC1 (poly(A) binding protein cytoplasmic 1)
- KTN1 (kinectin 1)
- SPATS2L (spermatogenesis associated serine rich 2 like)
- MSN (moesin)
- MBNL2 (muscleblind like splicing regulator 2)
- PTK2 (protein tyrosine kinase 2)
- CSNK1A1 (casein kinase 1 alpha 1)
- HELZ (helicase with zinc finger)
- DLG1 (discs large MAGUK scaffold protein 1)
- TANC2 (tetratricopeptide repeat, ankyrin repeat and coiled-coil containing 2)
- DNAJC5 (DnaJ heat shock protein family (Hsp40) member C5)
- SLK (STE20 like kinase)
- MYO10 (myosin X)
- FNDC3B (fibronectin type III domain containing 3B)
- AKAP9 (A-kinase anchoring protein 9)
- EIF4G1 (eukaryotic translation initiation factor 4 gamma 1)
- ZNF148 (zinc finger protein 148)
- EEF2 (eukaryotic translation elongation factor 2)
- RERE (arginine-glutamic acid dipeptide repeats)
- ERC1 (ELKS/RAB6-interacting/CAST family member 1)
- TXNIP (thioredoxin interacting protein)
- CDK19 (cyclin dependent kinase 19)
- ANXA1 (annexin A1)
- EFNA5 (ephrin A5)
- GOLGA4 (golgin A4)
- BIRC6 (baculoviral IAP repeat containing 6)
- IQGAP1 (IQ motif containing GTPase activating protein 1)
- KDM4C (lysine demethylase 4C)
- CADM2 (cell adhesion molecule 2)
- MATR3 (matrin 3)
- CD109 (CD109 molecule)
- ERO1A (endoplasmic reticulum oxidoreductase 1 alpha)
- PARP14 (poly(ADP-ribose) polymerase family member 14)
- ADAM17 (ADAM metallopeptidase domain 17)
- PTPRJ (protein tyrosine phosphatase receptor type J)
- UACA (uveal autoantigen with coiled-coil domains and ankyrin repeats)
- GNPDA1 (glucosamine-6-phosphate deaminase 1)
- PGK1 (phosphoglycerate kinase 1)
- NFAT5 (nuclear factor of activated T cells 5)
- TPM3 (tropomyosin 3)

Decreased expression (100):
TMSB10, GAPDH, MT2A, VIM, TPT1, PTMA, RPL35A, TM4SF1, RPS8, FTL, RPL12, HSPA5, RPS19, RPL23, RPL36, ACTG1, RPL26, RPLP1, SMURF2, RPL37A, RPS6, MT1E, MT1X, RPLP2, TXNRD1,
RPL31, RPL19, LOC112694756, HLA-B, RACK1, RPS24, RPS3, RPS12, RPS27A, RPL17-C18orf32, EIF1, RPL36A, RPL34, EGR1, RPL5, RPL35, RPL37, RPS29, RPL18, RPS25, RPL28, RPS20, SCD, RPS14, RPS16,
RPL9, PTP4A2, FTH1, RPS23, RPL7A, RPL38, RPS28, S100A6, RPL32, RPS27, RPL27, TFPI, RPS5, RPL11, RPLP0, SERPINB1, KLF6, MYL12A, RPS17, RPS4X, RPS13, EIF2S2, RPL8, EIF5B, RPS10,
RPL39, NAP1L1, RPL13A, ZBTB38, DNTTIP1, RPS15, OSMR, RPL4, SRGN, RPL30, HMGB1, HMGA1, IFITM3, NME2, RPS21, PRDX1, EIF4A1, S100A9, ARF1, COX4I1, LOC102724023, MRPL13, NACA, TIMP1, LGALS1
